Gene set: Zopiclone-414 mg/kg in Water-Rat-Liver-3d
Species: Rattus norvegicus
Database: Enrichr library DrugMatrix
Set type: genes differentially expressed in rat or human cells and tissues after a compound
Resource: https://ntp.niehs.nih.gov/drugmatrix/

Up-regulated or higher (322):
Abcb11, Abcb6, Abcc3, Acaa1b, Acaa2, Acox1, Acsl4, Acsm2, Acss2, Adi1, Afg3l2, Auh, Akr1a1, Akr1c14, Akr1d1, Akr7a3, Alas1, Alb, Aldh3a2, Aldh6a1, Amfr, Ankrd13c, Aox1, Apcs, Apoa2,
Arf4, Arhgap8, Arl1, As3mt, Atp5f1a, Atp5mc3, Atp6ap2, Atp6v1f, Bcap31, Bckdhb, Bkgd, Bpnt1, Btf3, C1qbp, C3, C4bpa, C4bpb, C5h1orf210, C9, Canx, Cavin3, Ccdc47, Cd14, Cdv3l1, Cept1,
CES5, Chchd3, Chmp5, Chordc1, Chpt1, Churc1, Cidea, Clpx, Cltc, Cmbl, Cmpk1, Cnot10, Copb2, Cox18, Cp, Creg1, Cs, Cyb5a, Cyp1a1, Cyp1a2, Cyp2c6, Cyp3a23-3a1, Cyp51, Cyp7a1, Ddc,
Ddx27, Decr1, Dhtkd1, Diaph1, Dlat, Dohh, Dpys, Dusp11, Dynll1, Ebpl, Ei24, Eif3h, Emc3, Enc1, Ephx1, Erlin1, Esd, Fads1, Fads2, Fam111a, Fam162a, Fam98a, Fbxw5, Fetub, Fkbp11,
Fmo5, Fth1, G3bp2, G6pc1, Gadd45a, Gars1, Gc, Gck, Gclc, Gclm, Gda, Glyatl2, Gsr, Gsta2, Gstm1, Gsta3, Gstp1, Gstt3, Gtf2h5, Hadh, Havcr1, Herpud1, HIAT1, Hibadh, Hmgcr, Hmgcs1,
Hmox1, Hnrnpf, Hnrnpk, Hnrnpm, Hprt1, Hrg, Hsd17b2, Hspa8, Hspb8, Hspe1, Icam1, Idi1, Ifrd1, Il6r, Immt, Insig2, Irak1, Isyna1, Itih4, Kdelr1, Kdelr2, Klkb1, Lamtor2, Lgals8, LOC120102456,
Lrp11, Lyplal1, Mal2, Manba, Marchf6, Mbl1, Mdh2, Me1, Mif, Mrps12, Mrps30, Msmo1, Mtarc1, Mtarc2, Mtss1, Mvd, Myh9, Ndufa5, Ndufb5, Ndufv2, Nfib, Ninj1, Nipsnap3a, Nme1, Nme2,
Nomo1, Nploc4, Nqo1, Nudt4, Nupr1, Orm1, Osbpl9, Pacc1, Pbld1, Pcbp1, Pck1, Pdia3, Pecr, Pfdn5, Pgam1, Pgcka1, Pgk1, Pgrmc1, Pitrm1, Plin3, Plpp3, Pnpla2, Polg2, Ppcs, Ppp1cb,
Prdx1, Prkar2a, Prxl2b, Psat1, Psma1, Psma2, Psma4, Psma5, Psmb7, Psmc4, Psmd2, Psmd3, Psmd5, Psmd6, Psme1, Psme2, Psme4, Ptpn21, Rab11a, Rab5if, Rack1, Rad23b, Ran, Rbbp7, Rbis,
Rbm8a, Rdh7, Reep6, RGD1564906, RGD1565157, Rheb, Rnase4, Rnaset2, Rnf128, Rnf139, Rpl10a, Rpl12, Rpl23, Rpl32, Rpl39, Rps17, Rps19, Rps20, Rps3a, Rps6, Rps8, Rpsa, Sar1b, Sc5d, Sdf2l1,
Sec11a, Sec11c, Sec23b, Secisbp2l, Selenbp1, Sephs2, Serp1, Serpina10, Shmt2, Slc10a1, Slc22a1, Slc22a18, Slc22a7, Slc35e3, Slc40a1, Snrnp25, Snrpel1, Sod1, Sod2, St3gal6, Stard10, Stard7, Stbd1, Stt3b, Sub1,
SULT1C1, Sult2a1, Swi5, Tacr1, Tardbp, Tcp1, Tfrc, Tgoln2, Timcc, Timm8a1, Tm9sf2, Tmed2, Tmed9, Tmem134, Tmem14c, Tmem183a, Tmem41a, Tmem97, Tob2, Tprg1l, Tram1, Trappc13, Tsku, Tuba1b, Txn1,
Ube2g2, Ubl3, Ugdh, Ugp2, UGT1A6, Ugt2b15, Upb1, Uqcrc2, Usp14, Usp5, Vdac3, Vmp1, Wbp1l, Wsb2, Xylb, Yars1, Ybx3, Zc3h15-ps3, Zfand6, Zfp354a, Zfp598

Down-regulated or lower (278):
Ces1c Atp5po Plac8 Fmo1 Abhd14b Fmo3 Adora3 Apoa5 Hacl1 Rarres2 Cycs C1qb Pttg1ip Slc25a30 Nptxr Ang Acp3 Inpp5d Ndufs7 Pemt Cpb2 Nr1h3 Cops9 Grhpr Gls2
Ube2b Furin Sumo3 Stat2 H1f0 Cyp2c11 Yipf1 Cyp2f4 Mrpl32 Ypel3 Sdhb Pfkfb1 Serpina3m Gmfg Gbe1 Sert1 Adipor2 Chst10 Nedd4 Cfi Cyp2a2 Zfp36l1 Prdx4 Glod5 Tmem223
Acsl1 Gckr Cxcl12 Avpr1a Rps15 Anpep Adh1c Nsdhl Ppp1r3c Asgr2 Acadm Scn4a Atp6v1c1 Glul Itih3 Puf60 Helz2 Bsg Slc19a2 Naxe Tsc22d1 Fcna Crym Echs1 Tagln2
Pah Apoe Popdc2 Perp Pabir1 Cth Usp18 Cyp3a18 Fcgrt Atp5mc2 Cd74 LOC100910973 Ibsp C1qa Uxt Otc Lcat Hsd17b10 Sfr1 Mgat4b Map2k5 Tmbim6 Rida Fbxo9 Selenow
Tpt1 Snw1 Lias Pon1 Dio1 Bach1 Use1 Rab29 HSD3B Vps25 RT1-Da Dcxr Nrep Ldhal1 Lamp2 Nit2 Alad Csrp1 Cd302 Selenop Csad Stac3 Sult1a1 Amacr Aif1
Proc Acadl Mgat3 Eif4a1 Hacd2 Urah Gjb1 Prpsap2 Col4a1 Ghdc LOC498277 Sparc Serpina11 Slpi Ccl6 Tmem256 Acly Apoa1 Inhbe Slc25a10 Sdc2 Bmal1 Slco2b1 Cox5a P4hb
Tst Crem Fgb Ctss Oaf Hal Atp5f1d Serpina3c Med1 Mrps5 Pc Mgst1 Igfbp3 Ndufb8 Gamt Prodh2 Gnmt Dapk1 Vtn Tyrobp Pts Plg LOC120101643 Prph Trnt1
Polr2i Gne Ethe1 Id3 Apoc1 Vkorc1 Tmem50a Spp2 Comt Dgat2 Gldc Rpl10 Slc16a1 Agt Hsd17b6 Dmgdh Selenof C1qc Capn15 Mgmt Baat Pdia5 Fbp1 Ssna1 Acadvl
Dnase1l3 Slc37a4 Ccdc126 Itm2c Npc2 Nfe2l2 Kynu Mmp2 Prodh1 Cyp4f6 Slc25a25 Ldha Nme3 Wfdc2 Col18a1 Abat Ahcy Serpind1 Kmt2b Adra2b Mag Cyp2e1 Smad5 Slc66a2 G0s2
Dnajc3 Iah1 Nubp1 Sds Ca3 Azgp1 Gucy1b2 Rbp1 Pccb Khk Txnip Cpn1 Pnp Abca8a Alas2 Nlgn2 Acy1 Ivd Cisd3 Abcc6 Cdc42 Hp Sigmar1 Hao2 Rpl6
Fabp7 Mst1 Cela1 Lrp1 Serping1 Cdo1 Prkd3 Ubl4a Atp5f1c Eef1b2 Sult1e1 Hspb3 Isca2 Serpina3n Uqcc2 Lipc Pklr C18h18orf32 Eif2s1 Mpc1 Grn Scarb1 Banf1 Eif5 Hmga2
Dus1l Rdh16 Mcee
